Glycoprotein Dominated 2013-2016 Outbreak GSE84865 2
Homo sapiens, Enrichr library RNAseq Automatic GEO Signatures Human

Study: GSE84865
Set type: genes differentially expressed between conditions of a GEO RNA-seq study

Up-regulated or higher (250):
GCNT3, RP11-211G3.2, PKNOX2, GTF2A1, FANCF, HHEX, CAMLG, RMND1, TBC1D17, IDH2, PSKH1, GIMAP4, RMI1, BCL11A, CES2, TMEM150A, IL6, ZNF365, TRUB1, FAM156B, ZNF132, IVD, RPLP1, ZNF543, YPEL3,
THAP1, TRMT11, KLF2, GIMAP1, H4C6, GORAB, MEIS2, ZNF658B, KCNE3, NBR1, IFNGR1, GTPBP10, PDP2, WDSUB1, HDAC5, GCSHP5, PPDPF, WASHC1, DCAF11, PTPN9, H2BC12, ZNF737, DUSP1, H2AC16, NFKBIL1,
H2AC6, CCNG2, SLFN5, ZC3H6, CDR2, ADM2, FAM43A, TRAPPC5, CD274, USP21, AL513122.2, HERC2P2, HS3ST1, FAM120B, HINT2, KLHDC8B, MTX2, GTF2IRD2B, TUBE1, CFAP418, SLC67A1-AS, EGR1, H2BC4, CASP3, FZD2,
TBC1D14, LRRC8D, TIMM9, KLHL22, KLHL24, ZNF775, DACT1, PRADC1, RP11-27I1.4, H2AC19, BMF, FNDC10, CTD-3138B18.4, ZKSCAN1, RP11-777B9.5, UQCRFS1P1, MIB2, H2BC12L, H4C4, RP11-313P13.4, CTD-2207O23.3, FOXQ1, ZNF354B, ZNF865, TBC1D20,
FSTL3, DDIT3, ZNF844, TRIB2, GOLGA1, MGA, H2BC13, GIMAP5, PEX12, NDST2, DNASE2B, CXCR4, CDKN1B, METTL18, TXNDC17, NAIF1, H4C5, IGHG1, ZKSCAN7, PRKX, DDIAS, C2orf42, MIX23, MBLAC2, STAMBPL1,
H1-3, GIMAP7, LAMB3, RNF41, MORN4, ZFP69, THAP6, TRAF7, ZBTB14, PGLS, N4BP1, TCEANC, ADPRM, HAGH, MPG, SPSB3, RP11-611L7.2, CHAC1, ERMAP, NFE2, ZXDA, PPP1R3D, NRSN1, H1-5, C1orf115,
ZCCHC7, GGACT, GIMAP2, IFT172, ZRSR2, ZNF319, AP3M2, ZNF490, H2AC20, ATE1, KRCC1, PPP1R3B, IER5L, ZBED1, GCC1, H4C16, FES, DGCR6L, NCAPD2, NECAB3, TIGD2, PYCR2, C21orf91, DIP2C, PLEKHF2,
PLEKHA3P1, ZNF197, BBC3, ZNF524, RCCD1, FRMD4A, TNKS, DCPH1, TIFA, ZNF260, CISH, LRIF1, LENG9, GRPEL2, GIMAP6, FBXO32, GPHRB, ZC3H4, THAP7, ZNF585B, H4C3, H4C11, JUN, NMNAT3, NOD1,
SAXO6, AC096949.1, RMI2, SMIM20, ZNF302, C11orf68, FBXO10, DDIT4, TTC9C, FAM110B, POLR2M, STARD13, NBPF1, LENG1, ZFP41, NBPF11, CYB561D1, CCL8, GIMAP8, H2AC15, TBC1D31, PLPP6, AC240274.1, ZFP90, MYCL,
FOS, ZNF821, TAL1, H1-4, IRF2BP2, GPRC5B, H2AC13, RAB33A, RTN4R, BRD3, LAMTOR2, UBALD1, NATD1, JDP2, ANKRD30BL, ZNF252P, DTNBP1, TYSND1, AIP, SOCS1, ESRRA, PAFAH2, KHNYN, H1-2, MARVELD1

Down-regulated or lower (250):
ABHD1, AC012513.4, AC073065.3, ACOXL, ADM, AHR, AL365202.1, ANKRD28, ANKRD36, ANKRD36B, ANKRD36C, ANXA1, AP000769.1, APC, ARF4, ARFGAP3, ARID5B, ATAD2B, ATAD3B, ATP1B1, ATP2B1, ATXN1L, BAIAP2L1, BOC, BRD2,
BZW1, C5AR1, C5AR2, CAMK4, CCL2, CCL4, CCNK, CCNT1, CCT6A3P, CD58, CD83, CDC73, CDCP1, CDK12, CELF1, CEP295NL, CEP83, CHD2, CHML, CHP2, CLCN2, CLDND1, CLK1, CLK3, CYP1B1,
CYTIP, DAG1, DCP1A, DDR2, DDX39A, DDX3X, DDX47, DNAJB5, DNTTIP2, DPPA4, DUSP6, DYRK3, EAF1, EHD1, EIF2AK3, EIF5, EIF5AL1, ELL2, EMP1, EP400P1, EPM2AIP1, ETF1, FADS3, FAM107B, FAM53C,
FASTKD5, FBXO33, FKBP11, FUBP1, GADD45B, GCNT7, GGCX, GPR18, GPRIN3, GRIP2, HCAR1, HEATR5B, HILPDA, HLA-J, HMGCR, HTR2B, HTR3B, ICE1, IL6R, INSIG1, JMJD6, KCNC4, KCNJ13, KDM2A, KPNA2,
LDLR, LMNA, LRRC69, LUC7L, LUC7L3, LYN, MACO1, MAFB, MAP2K3, MAPK1IP1L, MAPK6, MFN1, MLLT11, MMP19, MOB3C, MOK, MON2, MPIG6B, MRNIP, MTF1, MTMR7, MYADM, MYO1H, NAA15, NAA50,
NAMPT, NANOS1, NAP1L4P1, NEFM, NELFCD, NFAT5, NFKBIA, NINJ1, NKTR, NME9, NPAP1, NSG1, NSUN5P1, NUP153, OASL, PATJ, PDE12, PDE5A, PDK4, PDZD7, PEDS1-UBE2V1, PELO, PGAP1, PGS1, PHLDA1,
PHLDB1, PI4KB, PIM2, PLAUR, PLEKHO2, PLIN2, PNN, PNP, PNPLA8, POU5F2, PPIF, PPP4R1L, PPT2, PRDM1, PRKAB1, PRP4K, PRPF38A, PRRC2C, PRRG4, PSMC3IP, PSMD12, PTBP2, PTPN12, PTRH2, RAB11FIP1,
RAB7B, RABGEF1, RANBP2, RAPGEF2, RBM12, RBM14, RBM25, RBPMS, RC3H1, RIT1, RLF, RND3, RNF122, RP11-307A17.2, RP11-465B22.3, RP11-544M22.13, RP11-631M6.3, RP2, RUFY2, SAR1A, SELENOS, SF3B1, SFPQ, SGMS2, SIK1,
SLAIN2, SLC25A44, SLC30A1, SLC31A2, SMAD9, SNIP1, SON, SPATA17, SPTY2D1, SRRM1, SRRM2, SRSF2, STARD8, SUMO4, SYT14, TAF9B, TATDN2, TIGD1, TLCD3A, TLR2, TMEM39A, TMF1, TNF, TNFAIP3, TRAF2,
TREM1, TUBA1C, TUBB4B, TUBB6, TWF1, TXNDC11, TXNIP, UAP1, UBAP1, UIMC1, UPB1, USP12, USP35, VCPKMT, WTAP, YOD1, ZBED6, ZBTB5, ZC3H12C, ZDHHC6, ZNF281, ZNF326, ZNF526, ZNF668, ZRANB2
